Organism: Homo sapiens
Source: Enrichr library Sciplex Drug Perturbation Signatures 2025
Set type: genes differentially expressed after treatment with a drug or compound
Resource: https://jaspar.elixir.no/

Up-regulated or higher (498):
HECTD2, VPS13D, KRT8, KANTR, MAPK14, AGPAT3, PRKD2, SEMA5A, BCAS1, SPTBN1, CERT1, BLTP2, SPTSSB, LRPAP1, ACSL3, NAALADL2, CDV3, PARD6B, TRAPPC9, TFF3, WDR70, YWHAB, SUSD1, FBXL20, SYBU,
ERMP1, ANKRD50, RNF130, DYNC2I2, DAG1, PLXDC2, NR2F2, PHKB, SH3YL1, ATRX, PABPC1, SKAP2, NMD3, NAA15, EPS8, SLC25A29, SFPQ, CBFA2T2, PCSK2, TIMM50, ZNF609, ZNF37A, LURAP1L, DMGDH, PAFAH1B2,
HMGB1, GALNT1, HNRNPR, HM13, DUSP16, EMP2, ACTR3C, RABGAP1L, ACIN1, PICALM, BRAF, CREBBP, ARFGEF1, ANKRD11, CELSR2, GATAD2B, PSD3, VPS13C, ITPR2, OSGIN2, HUWE1, ITSN2, USP54, PIKFYVE, ATP6V1G1,
GPC6, RAPH1, CLEC16A, SAMD12, ST6GALNAC2, VPS13A, ILF3, KRT18, EEIG1, SPIRE1, LUC7L, LNX1, PPP1R13B, SLC6A14, MAML3, EML5, TMTC3, SORT1, ANKRD27, BTBD10, PTPRK, ZSWIM6, ZFYVE27, SLC38A1, BBS9,
NPTN, CHORDC1, CCSER1, ZMYND11, IGFBP4, MED13, PPM1D, NELFA, HSPB1, CALM1, LTBP1, ATOSA, MACROD2, INSR, APPL2, SNX1, PLCXD3, LMBR1, ZHX3, CD63, NRDC, LPCAT1, NRCAM, UBE4B, CDPF1,
GNAI2, EIF4G3, SRGAP1, MAPK3, DMWD, PCYT1A, PIEZO1, FASN, SLC39A10, SPTBN2, PSMD4, SCAF8, PGP, CCND1, FAR1, STAU1, SDK1, DDAH1, NRIP1, ADRM1, ADIPOR2, DIP2C, RPL35A, GLUL, RFX7,
CAPN8, CDSN, BIRC6, PDSS2, NCOA7, GDF15, ARID2, TXNRD1, LPCAT3, BRD3, METRN, MEGF9, LARP4, TRPM7, ZDHHC14, HACD2, CLASP2, MAP3K1, ALCAM, STX16, SLC25A2, SYTL2, NCAM2, ITPRID2, DCDC2,
PHTF2, CLOCK, BCAS3, PHF12, PSMD1, CIP2A, NPNT, HDAC1, TOR3A, ICA1, MYO9A, IGFBP5, ACACA, ZFAND3, SLC2A1, MOSMO, IDH3G, PPM1A, GATA3, TMEM33, SSH2, WDTC1, CERS2, COMMD1, RGS17,
EEF1A2, RNASE7, SLC35E2B, ANKS1B, IGF1R, XBP1, PTPRG, IKBKB, UBR5, FAM185A, TIAM1, MLLT3, GPR137C, ADAMTS19, ASH1L, PDS5A, NINJ1, TINCR, ATP6V0D1, RDX, DDHD1, ABCA12, LY6E, ICMT, AFDN,
SLC39A11, HDAC3, TCF12, KDM2A, NFKBIA, NR6A1, GIGYF2, BCKDHB, FKBP8, SPPL2A, FKBP4, TMBIM6, CEMIP2, ZNF43, WDR44, THRB, XRCC5, ID2, RANBP9, SETD5, TBC1D5, CAMK2D, ST3GAL2, KRT19, AMZ1,
RNASE12, EMC10, UBA6, H2AC6, GOLM2, GNA12, MYOF, TMEM117, ARMCX5-GPRASP2, ATP5F1A, FLNB, H4C8, WDFY3, ANKRD17, AHNAK, SIK3, CEP350, USP34, TOM1L1, CADPS2, MFSD11, TANC2, ACSF3, RTN3, ATP6V0E1,
ELF3, DYM, APH1A, PLEKHA7, STXBP5, CFAP161, NOS1AP, RER1, CCDC148, FRMD3, GPHN, CDK19, YPEL3, AOPEP, LRRFIP2, CPNE3, PPP1R12B, LYPD6B, ERBB4, UGCG, LPP, PERP, SESTD1, DENND1A, WDR20,
EXOC6B, NALF1, MBD5, STAT3, MGP, ZNF148, ERP44, CTNNA1, SLC44A1, PMEPA1, ROCK2, ADAR, KIAA1328, QRSL1, RMDN3, OAZ1, ZFHX3, APOD, ABHD18, FHIT, STK38, STARD10, CST3, DCAF5, EIF4H,
EIF3B, HECW2, CEP170, TTBK2, GNAS, GNE, ANO8, STC2, ARMH3, TMEM44, ZNF91, MYO5C, CSPP1, DDX5, MAP3K2, CD9, HS2ST1, MAVS, ROCK1, INPP4B, LRBA, PRXL2A, GAPVD1, LGR4, DCPH1,
DTNA, THSD4, ESR1, PTPRF, LLGL2, ARHGAP35, STARD13, RALGAPA2, ZNRF1, KDM5A, RERE, GLCCI1, GALNT11, PDZRN3, WAC, SLC38A2, CLPTM1, SCD, PTK2, SLC24A3, GSPT1, PALLD, SENP5, DIDO1, ARIH1,
PLD3, CUEDC1, CD2AP, TPT1, RGS6, MRPL41, SLC41A2, CAMTA1, ANKRD28, POLK, SH3GLB2, RSRC1, GDE1, SPINT2, LEPROT, WWOX, USP32, CDC27, LOXL2, SUFU, PLEKHF2, BPTF, SOX4, POMT2, AKR1C2,
PHF3, PYGB, GMDS, CDK13, GREB1L, AKT1S1, MAN1A2, CAMKMT, ARHGEF3, DRAM1, TMEM64, ARHGAP5, HS6ST1, MTMR6, NDUFS8, ABTB2, PACS1, MGAT5, CLDN3, PLOD2, DMXL1, PLIN3, NF1, MACF1, TTC1,
CHSY1, MUC16, CHD4, SSR4, NABP2, ARHGEF28, NUDCD3, SNX14, CYB561, SORCS1, TPD52L1, DNMBP, STRN3, LRP10, ECHDC2, SOS1, MALRD1, LGALS3, RABEP1, MLPH, AGR2, ABCA5, GOLPH3, KTN1, HECTD4,
INVS, SBF2, CKAP4, PRRC2C, ATP6V0B, POLA1, CEP104, RAD9A, NEDD4L, FCHO2, CNKSR3, ATP8B2, ATP1B1, COMMD10, MDN1, DST, RARG, TMEM63A, BRD4, FAM193A, RB1CC1, PARD3B, THEM6, TGOLN2, SLC44A2,
SEL1L, ENTREP1, MECOM, CLDN4, GNPTAB, TBC1D9, ANKRD13C, RPRD1A, TSTD1, COG7, HSDL2, QPRT, MSI2, SYT7, PIGO, TNRC18, GALNTL6, ZBTB4, ARPC5, PCNX1, SMG6, RTN4, COX4I1

Down-regulated or lower (498):
ABR, ACBD6, ACTG1, ACTN1, ACTN4, ADARB1, ADGRG6, ADNP, AGAP1, AGO3, AKAP1, AKAP10, AKAP13, ANK3, ANKFY1, ANP32B, AP1M2, AP2S1, APBB2, APPBP2, APRT, AQR, AREG, ARHGAP11B, ARID1A,
ARID1B, ASAP1, ASCC3, ATAD2, ATP2B1, ATP9A, ATXN1, ATXN10, ATXN7L1, AUTS2, AZIN1, B4GALT1, BASP1, BAZ1A, BCAS2, BCAS4, BMP7, BMPR2, BRCA1, BRIP1, BRK1, CALCR, CALM2, CALR, CALU,
CAMK1D, CAPZB, CCDC125, CCDC170, CCT3, CDC42SE2, CDT1, CELF1, CELSR1, CENPF, CEP128, CHD6, CHD7, CHLSN, CHURC1, CLASP1, CLIC4, CMSS1, COBLL1, COL4A5, COX8A, CSE1L, CSNK2A2, CTBP2, CTNNB1,
CTSD, CUL3, CYRIB, DCAF1, DCAF7, DDI2, DDX42, DDX6, DGKH, DHDDS, DLGAP5, DNM2, DOCK4, DOCK5, DPM1, DSCAM, DSTN, DYNC1H1, ECHS1, EFNA5, EIF2AK2, EIF2S1, EIF3E, EIF3H, ELOVL1,
ELP2, ENO1, ENOSF1, ENSA, EPC1, EPHA4, EPRS1, ESRP1, ETF1, EVL, EXOC4, EXT1, EYA2, FAM13B, FAM168B, FANCI, FARP2, FAU, FBXL18, FBXO11, FBXO28, FLOT1, FOXJ3, FOXO3, FOXP1,
FUT8, FZR1, GAB2, GAPDH, GART, GCH1, GFRA1, GLG1, GNAQ, GNB1, GNB2, GNPDA1, GPAA1, GPATCH8, GPD2, GPRC5A, GREB1, GSE1, GTF2IRD1, H2AZ2, H3-3B, H4C3, HADHB, HCFC1, HDLBP,
HEATR6, HELZ2, HERC4, HIPK2, HIVEP3, HLCS, HNRNPA1, HPRT1, HS6ST3, HSP90B1, HYOU1, IFI27, IFI6, IFITM3, IMMP2L, INO80, IQCN, IQGAP1, IRF2BPL, ISG15, ITGA2, ITGB4, ITGB5, ITPK1, JARID2,
JPT2, JUP, KAT6B, KAZN, KDM3A, KDM3B, KDM5B, KHDRBS1, KIAA1958, KIF11, KIF1B, KIF2C, KPNA2, KYNU, LAMC1, LARP1, LARP1B, LARP4B, LCOR, LDLR, LDLRAD4, LGALS3BP, LIMS1, LIN9, LITAF,
LMAN1, LMNA, LOC102724023, LRRC58, LRRFIP1, LSR, MACC1, MACROH2A1, MAP3K20, MAP4, MAPK1IP1L, MAPK6, MAPKAP1, MARK3, MAST4, MECP2, MED13L, MEIS2, METTL2A, MICU1, MKI67, MLXIP, MMS22L, MON2, MPP2,
MRPL13, MRTFA, MSH2, MTCL2, MTDH, MTHFD1, MYADM, MYH9, MYO10, MYO1D, MYO1E, MYO5B, MZT2B, NAP1L1, NCAPD2, NCOA3, NECAB1, NEMF, NFATC2, NFX1, NHP2, NHSL1, NONO, NOP58, NPAS3,
NSD1, NSMCE2, NT5C2, NT5C3A, NUP155, NUTF2, ODF2, OGA, OSBPL10, OSBPL8, OTUB1, P4HB, PAFAH1B1, PAN3, PAPSS2, PARD3, PARP4, PAWR, PBX1, PCED1B, PCLO, PCNX2, PCNX4, PDIA6, PDLIM5,
PDXK, PER2, PFKFB3, PFKL, PFKP, PFN1, PHAX, PHF14, PIAS1, PIK3C2A, PIP4K2A, PITPNA, PITPNC1, PKIB, PLEC, PLXNA4, PNKD, POLR2A, POTEF, PPDPF, PPP1CA, PPP1R7, PPP2R5E, PPP3CA, PRAG1,
PRKAR2A, PRKCA, PRKDC, PRMT2, PRPF3, PRPF6, PRR11, PRRC2A, PSEN1, PSMB4, PSMC5, PSMD14, PTGES3, PTPRA, PTPRE, QSER1, RAB10, RAB11FIP1, RACK1, RAD51B, RAI1, RANBP17, RBFOX2, RBL1, REEP3,
REPS1, RERG, REST, REV3L, RHOA, RIPOR3, RMDN1, RNASE1, RNASE3, RNF103-CHMP3, RNF121, RNF149, RNF216, RORA, RPL10A, RPL12, RPL13A, RPL15, RPL18, RPL28, RPL29, RPL30, RPL31, RPL32, RPL37A,
RPL4, RPL6, RPL7A, RPL7L1, RPLP0, RPLP1, RPLP2, RPS11, RPS12, RPS14, RPS19, RPS2, RPS21, RPS25, RPS27, RPS28, RPS29, RPS3, RPS5, RPS6, RPS6KA5, RPS9, RRP1B, RSF1, RTN4RL1,
SAPCD2, SBNO1, SCFD1, SEC11A, SEC31A, SEMA3C, SEMA3E, SENP6, SEPTIN6, SEPTIN9, SERBP1, SERPINA3, SFXN1, SFXN5, SGCG, SGMS1, SH3BP5, SH3RF1, SHANK2, SHISA9, SIAH2, SIDT1, SIK2, SIL1, SIPA1L1,
SIPA1L3, SKA2, SLC35F5, SLC39A6, SLC43A2, SLC4A10, SLC4A7, SLC7A2, SLCO3A1, SLX4IP, SMARCA4, SMIM14, SND1, SNRPA, SNRPB, SNX29, SPRED2, SRGAP2, ST8SIA4, STIL, STK24, STK4, STX8, SUMF1, SUPT16H,
SYAP1, SYNE2, SYT12, TASOR2, TBCD, TCF7L2, TENM3, TEX2, TFF1, THADA, THEM4, THOC7, TJP2, TLE1, TMEM135, TMOD3, TMSB10, TNPO1, TNRC6A, TOP1, TPD52L2, TPI1, TPM1, TPM3, TPM4,
TRAP1, TRIM33, TRIM37, TRIM56, TRIP11, TRPS1, TRRAP, TSEN2, TSPAN31, TTC28, TTF2, TUBA1B, TUBA1C, TUBB, TUBD1, UBAP2, UBB, UBC, UBE2E2, UBE3C, UBQLN1, UBR2, UNK, USF3, UTP4,
VASP, VCL, VEZT, VMP1, VPS72, VTA1, WDHD1, WDPCP, WDR26, WWC2, XPO1, XPO6, XRCC6, YES1, YWHAE, YWHAZ, YY1, ZDHHC9, ZKSCAN1, ZNF292, ZNF627, ZNF638, ZSWIM5

Gene list: MCF7 JNJ-26854165 10NM 24H
